# MCF7 AZD1480 10UM 24H

Organism: Homo sapiens
Source: Enrichr library Sciplex Drug Perturbation Signatures 2025
Set type: genes differentially expressed after treatment with a drug or compound
Resource: https://jaspar.elixir.no/

Up-regulated or higher (498):
TAF1, GRINA, CPT1A, ZNF804B, NAV3, SH3BP5, PDZRN3, MAST4, SLC17A5, RGS22, IGFBP5, DUSP16, GBE1, SELENBP1, CUX1, MTCL2, GLCCI1, RAD23B, RPL5, TMEM178B, FOXA1, CELSR2, CTNNB1, EIF4B, MECP2,
DCDC2, CLDN3, DIP2B, RPS19, SLC39A6, ERN1, EPHA6, MGAT4A, ANXA3, P2RX4, ESPN, ZFHX3, TMEM120B, IRS1, TTC6, CTBP2, ZC3H7B, BCAS3, LTBP1, GRIK5, MPP7, MDGA2, JAK2, MIDEAS, PSEN1,
SLC12A2, CDK13, HERC4, TPM1, ETF1, MYO16, ATP2A3, TRAPPC9, MXD4, ATOSA, ATRNL1, MBD5, PTGES3, TMEM87A, DDAH1, KLHDC10, ACTN4, SLC19A2, TSLIG1, TTC17, ASCC3, RSBN1, FOSB, FOSL2, SLC1A2,
VMP1, ZHX2, MLPH, NAV2, DENND1A, HSPA4, PRKD2, CRACDL, PICALM, ABHD17C, RPS6KA2, SCAF11, LRRFIP1, RAB11FIP1, TNFRSF10B, TUBA1C, ERC2, SLC1A1, TIMP3, ERCC1, ZRANB3, STK40, CALCR, IRS2, SESN2,
RASSF8, CASK, PTPRN2, ACTR3, DLG5, PIP5K1A, NQO1, GUSB, CSRP1, RAI1, HOOK3, CDH18, ABHD2, MBOAT1, PCNX4, EZR, ZSWIM6, HNRNPC, PNISR, SYT10, ARSD, JUN, WWC1, LCORL, RPL18A,
AZIN1, GULP1, ERBB4, MB21D2, ZNF331, ARHGEF12, PDE8A, RFC4, MAPK1IP1L, SEMA3B, LSR, CPEB2, MAPK10, PKIB, ZNF609, CD55, CCDC170, ZBTB38, KLF6, MDM2, KDM4B, ELAPOR1, KMT2E, FUS, NOS1AP,
ATP2B1, H3C4, FOSL1, RPL35, TYW1B, PDPR, SYTL2, SNED1, MAP3K8, POLR2A, KDM5B, EPB41L1, ITGB5, CSNK1A1, ZCCHC7, TMEM106B, WIPF1, ZNF487, ZNF75A, KLF3, TFF1, PTPN21, KMT2C, MED13L, TJP1,
TUFT1, AGO4, PAPSS2, PLEKHF2, SLC26A2, KIAA1217, GDF15, IQCN, CPE, KIAA0232, IQANK1, CSTPP1, MAP4K3, PRUNE1, H2AC6, FZR1, PPP2R3C, DAZAP2, NR1D2, MORF4L2, KAZN, GSK3B, NEDD9, CEMIP2, COX6C,
BICRAL, CD9, H2BC8, LARP4B, DNAJB6, PGRMC1, STK39, TBC1D9, STC2, FOXP1, UBE2E2, PCBD2, EEF1D, UBE2D3, NAALADL2, CLIC4, SPATA7, NPLOC4, PODXL, PLCB4, UST, SLC25A21, CLDN4, NUFIP2, MYO1E,
MORC3, MYOF, BAG3, THSD4, MYADM, SLC9A2, GNB1, TBC1D8, GATA3, PPM1K, BAG1, ACYP2, RAP1A, TPM4, MUC5B, PDLIM5, SS18L1, BAZ2B, DAND5, XRRA1, MARK4, SVIL, ZKSCAN1, EFCAB14, LYPD6B,
NEMF, ABI1, RAB3D, MANBA, RPS27, LMNA, MLF1, SBF2, EGR3, ABCA3, DSCAM, H4C8, NMD3, LIN7A, PALLD, DCAF4, TMEM44, LYPD6, NR4A2, SYT1, RRM2B, HIVEP3, USP15, KAT6B, SLC25A24,
CARMIL1, SGCG, NDUFS4, GNAI3, ATP9A, GOLPH3L, BLVRB, UBP1, TNRC18, RABEP1, SLC43A2, TASP1, COBL, JUP, NXNL2, CCDC125, FAM174B, RPL28, COPA, PCLO, H2BC5, MIDN, RPL35A, UBE2B, ATP1B1,
KPNA4, MAN2B1, NR3C1, PREX1, PRPF6, LANCL2, UNC13B, SCFD1, RPL37, ZNRF3, CNOT6L, AEBP2, ASTN2, NMRAL1, RPL26, NR4A1, TMBIM6, STAG2, UBE2O, GAN, LURAP1L, RC3H2, DCAF7, TESK2, NEDD4L,
ASCC1, OSBPL10, MYH9, FARP1, EPHA4, RPL7A, UGCG, PDCD4, TEX14, AFF1, TMEM117, MAML3, RHPN2, LARGE1, SLC25A36, HSH2D, MEAF6, SULF2, MGLL, WWP1, RHOA, HS3ST3A1, VASP, BNIP3L, SLC24A3,
PBX1, MGRN1, YWHAZ, SECISBP2L, CCDC47, CMYA5, ARF4, RNF41, GOLGA2, TRIQK, XIAP, TLK2, ABCC5, ATRX, KDM3A, SEPTIN9, SGPP1, RAB10, PGR, CRY1, BABAM2, CTNNA1, TXNIP, FAM193A, SLC25A29,
ITPR2, ELF3, PLCB1, SYTL4, PARD6B, FGF13, FRYL, GTF2F2, AGR3, VCL, BMERB1, LPP, THRB, PLEC, ARHGAP24, CCDC6, CFH, AFF4, RIOK3, CNKSR3, SLC7A2, YPEL3, BCAS2, RBM47, HSF1,
ENSA, ABCA5, EVL, ALCAM, CYB5R1, DSTN, OGFR, PATJ, B4GALT1, ARFGEF1, ERBB3, ESR1, ZBTB4, MUC1, BASP1, OPHN1, AP1G1, NAV1, UBB, LMCD1, SQSTM1, NUP160, ALG13, FN1, ABCA12,
DNMBP, ERRFI1, SLC38A1, NUCB1, EEIG2, BCL2L1, NR4A3, MACF1, XBP1, FERMT2, UGDH, PTPN4, GREB1, CREB3L1, QSOX1, ISG20, LOC102724023, SPTSSB, MACC1, JMJD1C, UBE2H, VAPB, CDK6, ATXN1, RAD9A,
PITPNC1, AP2A2, ARIH1, PPP2R5C, EIF2AK3, SULT2B1, CCDC88C, NCKAP5, SAMD12, HIF1A, PTPRG, TRPS1, DTNA, TMED10, ITPKC, NUCB2, ELP2, TCF25, TENM3, FLNB, USP43, ATXN7L1, HPCAL1, SERINC5, STARD13,
RPS9, PPM1D, LONRF2, GTF2IRD2B, SPINT2, EHMT1, GTPBP4, SIAH2, CLU, GAB2, TFF3, CRADD, WEE1, PER2, ADAMTS19, APPBP2, FXYD3, SPAG9, MAP2K4, SGMS1, TOB1, TOB2, HARS1

Down-regulated or lower (498):
ABCC3, ACBD6, ACTG1, ADGRV1, ADIPOR2, ADPGK, AGAP1, AGR2, AKAP13, AKAP9, ALG8, AMZ1, ANAPC5, ANKRD11, ANKRD17, ANKRD28, ANO6, AP1B1, AP3B1, APBB2, APRT, AREG, ARFGEF2, ARHGAP35, ARHGAP5,
ARID1A, ARID2, ARL15, ASAP2, ASH1L, ASPM, ATAD2, ATP1A4, ATP2C1, ATP5F1A, ATP5MC1, ATP8A2, ATXN10, AUTS2, BAZ1B, BCAP29, BDP1, BIRC6, BMP7, BMPR1A, BMPR2, BPTF, BRCA1, BRCA2, BRI3BP,
BRIP1, BSG, BTBD7, CAMK1D, CANX, CAPNS1, CBX5, CCND1, CCNI, CCNY, CCSER1, CCT2, CD63, CDC42BPB, CDC73, CDK4, CDK5RAP2, CELSR1, CENPP, CEP128, CEP192, CEP78, CFAP44, CHD4, CHD6,
CHD8, CHD9, CLASP1, CLIC1, CLNS1A, CLTC, CMSS1, CNOT6, COG8, COL18A1, COMMD10, COPE, COX8A, COXFA4, CPA6, CSDE1, CSE1L, CSNK2A2, CST3, CTNND2, CTSD, CXXC5, CYB561, CYRIB, DDX6,
DHCR24, DIAPH1, DIAPH2, DIAPH3, DIP2C, DLC1, DLG1, DNAJC1, DNAJC22, DNAJC5, DOCK4, DST, DYNC1H1, EEA1, EEF1A2, EEFSEC, EIF2AK1, EIF3H, EIF4G2, EMCN, EMP2, ENOX2, EP400, EPB41, EPN2,
EPRS1, ERBIN, EXOC4, EYA2, FAM222B, FANCA, FANCC, FANCI, FBXL18, FIGN, FLNA, FMN1, FOXO1, FREM2, GALNT6, GAPDH, GAPVD1, GATAD2B, GFRA1, GIPC1, GLG1, GLYR1, GNA12, GNAS, GNGT1,
GPHN, GPR137C, GPRC5A, GRAMD1A, GRB2, GRHL2, GTF2I, GTF2IRD1, H3-3B, HACD2, HACD3, HDGF, HDGFL3, HDLBP, HELLS, HELZ2, HIP1, HIPK1, HM13, HNRNPF, HNRNPUL1, HP1BP3, HSP90AA1, HSPA9, HSPB1,
HUWE1, IDH2, IFI6, IGFBP4, IGSF1, ILF3, IMMP2L, IMMT, INPP4B, IQGAP1, ITGAV, JARID2, KANK2, KDELR1, KIF20B, KIF2A, KLHL22, KMT2A, KNTC1, KPNB1, KRT18, KRT19, KRT8, KTN1, KYNU,
L2HGDH, LAMP2, LAPTM4B, LDLRAD4, LGALS3BP, LOC112694756, LRBA, LRP1B, LRPPRC, LY6E, MAGI3, MALRD1, MAN2A1, MAP2K1, MAP3K1, MAP3K20, MAP3K5, MAPT, MARK3, MCCC2, MCM10, MCM3AP, MCM7, MCU, MGP,
MGST1, MKI67, MLEC, MLLT10, MLLT3, MROH1, MRPL13, MRPS34, MRTFA, MRTFB, MSI2, MTDH, MYB, MYO1B, MYO5A, MYO9A, MYO9B, NAA16, NAA50, NAP1L1, NBEAL1, NCAPG2, NCBP3, NEBL, NFIB,
NHS, NIPSNAP1, NKAIN1, NLN, NME1, NMT1, NOTCH2, NPAS3, NPNT, NR2F2, NRBP1, NRCAM, NRF1, NRIP1, NRP1, NTN1, NUCKS1, NUP107, NUP155, OSBP2, OSBPL1A, OXR1, PA2G4, PABPC1, PACS1,
PAFAH1B1, PAN3, PARD3, PAWR, PBX3, PCYOX1, PDS5A, PDS5B, PERP, PFN1, PGK1, PHACTR4, PHC3, PHIP, PIEZO1, PIGL, PIK3C2A, PIP4K2A, PKM, PKN2, PKP4, PLOD2, PLXDC2, PMEPA1, POGZ,
POLK, POTEF, PPIB, PPM1G, PPP2R2C, PPP3CA, PRC1, PRKCI, PRKCSH, PRKDC, PROC, PROSER2, PRRC2C, PSMA3, PSMB7, PSMD2, PSMD6, PTK2, PTPRK, PUM1, PUM2, PXDN, R3HDM1, R3HDM2, RAB6A,
RACK1, RAD51B, RAD51C, RALY, RANBP17, RASAL2, RASGRP1, RBM15, RC3H1, RHOBTB3, RMND1, RNF168, RNF24, RNPS1, ROCK1, ROCK2, RPL12, RPL13A, RPL3, RPL38, RPL4, RPL8, RPLP0, RPLP1, RPRD1A,
RPRD2, RPS15, RPS18, RPS2, RPS5, RPS6, RPS6KA5, RPS6KB1, RPS8, RPTOR, RSL1D1, RTN3, RTN4, S100A10, SACK1B, SAE1, SASH1, SATB2, SBNO1, SCAMP2, SCARB2, SCD, SCUBE2, SDC1, SEMA3C,
SENP6, SERBP1, SERPINA2, SERPINA3, SET, SETX, SF3B3, SHISA9, SHTN1, SIDT1, SIL1, SIPA1L3, SKA2, SLC19A1, SLC22A15, SLC35E1, SLC39A11, SLC3A2, SLC4A2, SLC4A7, SLC52A2, SLC7A1, SLC9A1, SLF2, SLTM,
SMAD3, SMARCA5, SMC4, SMCHD1, SMG6, SMYD3, SNX29, SPECC1, SPTBN1, SQLE, SRPK1, SRRM2, SSBP3, SSH2, SSR4, ST8SIA6, STAT1, STK24, STK38, STK4, STRN3, SUCO, SUPT16H, SUZ12, SYNE2,
SYT12, TAB2, TAF15, TAF3, TANC2, TASOR2, TATDN1, TBC1D16, TCERG1, TCF20, TET2, TGFB2, THBS1, TM7SF2, TMED9, TMEM150C, TMEM245, TMEM64, TMOD3, TMSB10, TMSB4X, TMTC2, TMX1, TNK2, TOM1L1,
TOM1L2, TOP6BL, TP53, TPD52, TPI1, TPR, TPT1, TRIM33, TRIM37, TRIO, TRPM7, TRRAP, TSEN2, TTC28, TTC3, TTC7B, TTLL10, TUBA1B, TUBB, TUBB4B, TUBD1, TUG1, UBA2, UBAP2, UBL4A,
UBR5, UBXN4, UGGT1, USP32, USP34, VKORC1L1, VPS13A, VPS54, VPS72, VTI1A, VWA8, WAPL, WWOX, XPO1, XRCC3, XRCC5, YWHAB, YWHAE, ZC3H13, ZDHHC20, ZMYM2, ZMYND11, ZMYND8
